Organism: Homo sapiens
Source: Harmonizome dataset NIBR DRUG-seq U2OS MoA Box Gene Expression Profiles
Set type: drug perturbation
Association: gene-drug perturbation associations by differential expression of gene following drug perturbation
Measurement: gene expression by RNA-seq

Increased expression (14):
- RPS21 (ribosomal protein S21)
- RPS5 (ribosomal protein S5)
- RPL38 (ribosomal protein L38)
- RPLP1 (ribosomal protein lateral stalk subunit P1)
- FAU (FAU ubiquitin like and ribosomal protein S30 fusion)
- LGALS1 (galectin 1)
- RPS15 (ribosomal protein S15)
- RPS29 (ribosomal protein S29)
- ROMO1 (reactive oxygen species modulator 1)
- RPL37A (ribosomal protein L37a)
- C19orf33 (chromosome 19 open reading frame 33)
- RPLP2 (ribosomal protein lateral stalk subunit P2)
- RPL18A (ribosomal protein L18a)
- RPL27 (ribosomal protein L27)

Set: BC-91-YI62_10uM
Dose=10uM, 1-(1-(2-(4-Chlorophenyl)-2-oxoethyl)piperidin-4-yl)-5-(2H-tetrazol-5-yl)-1H-benzo[d]imidazol-2(3H)-one, Serine Palmitoyltransferase (SPT) Inhibitors targeting SPTLC2, SPTLC1, SPTLC3 (Novartis, 25027145)
Link: https://pubchem.ncbi.nlm.nih.gov/compound/25027145
